Organism: Homo sapiens
Source: Harmonizome dataset Tahoe Therapeutics Tahoe 100M Perturbation Atlas
Set type: drug perturbation
Association: gene-drug perturbation associations by differential expression of gene following drug perturbation
Measurement: gene expression by RNA-seq

Increased expression (100):
SCD LMO7 GDF15 PTMA KDM3A MDM2 ACSL3 EPCAM GAPDH MACF1 PGK1 AREG EREG SHROOM3 GCC2 EIF1 ZFAND3 ITPRID2 CAB39 ACACA SREBF1 ARHGAP5 PNISR EEF2 GOLGA4
DSPP TAF1D DSCAM AP3B1 AFF1 SPTBN1 PIGR PCK1 RNF145 GPCPD1 TTC3 RHPN2 USP6NL ANKRD17 KIF5B ARHGAP32 PPP2R2A RAD21 OGA DERA CD164 GSK3B HERC4 EMP1 ZNF654
HSD17B12 MED13L FOS CD2AP CDH17 MED13 TAF15 HDLBP AFF4 LCORL ARL6IP1 MON2 PAN3 EFNB2 TMSB4X RAB3GAP1 LRRC1 REV3L PTK2 ETNK1 ABCG1 PTPRR HSPA5 H1-0 TGFBR2
THOC2 RRBP1 BDP1 CSNK1A1 EIF3A KDM2A CEP350 NCOR1 DHX15 GAREM1 TMEM135 UBE2D3 GDA TC2N KDM7A LOC112694756 PPP4R3A DSG2 TNKS TNFRSF21 RPS23 CDK19 MARCHF6 TRIM24 ERBIN

Decreased expression (100):
- HSP90B1 (heat shock protein 90 beta family member 1)
- HSP90AA1 (heat shock protein 90 alpha family class A member 1)
- MUC6 (mucin 6, oligomeric mucus/gel-forming (gene/pseudogene))
- GMDS (GDP-mannose 4,6-dehydratase)
- NDRG1 (N-myc downstream regulated 1)
- TPM4 (tropomyosin 4)
- NPSR1 (neuropeptide S receptor 1)
- VCL (vinculin)
- CEMIP (cell migration inducing hyaluronidase 1)
- TNS4 (tensin 4)
- PHLDA1 (pleckstrin homology like domain family A member 1)
- CD55 (CD55 molecule (Cromer blood group))
- MUC5AC (mucin 5AC, oligomeric mucus/gel-forming)
- FHIT (fragile histidine triad diadenosine triphosphatase)
- PDIA3 (protein disulfide isomerase family A member 3)
- RPS6 (ribosomal protein S6)
- GRIN2B (glutamate ionotropic receptor NMDA type subunit 2B)
- POTEF (POTE ankyrin domain family member F)
- SAMD5 (sterile alpha motif domain containing 5)
- ATP1B1 (ATPase Na+/K+ transporting subunit beta 1)
- CCSER1 (coiled-coil serine rich protein 1)
- AGAP1 (ArfGAP with GTPase domain, ankyrin repeat and PH domain 1)
- LPP (LIM domain containing preferred translocation partner in lipoma)
- FOSL1 (FOS like 1, AP-1 transcription factor subunit)
- PDLIM5 (PDZ and LIM domain 5)
- ACTG1 (actin gamma 1)
- RPL9 (ribosomal protein L9)
- PDE4D (phosphodiesterase 4D)
- HERPUD1 (homocysteine inducible ER protein with ubiquitin like domain 1)
- HSPD1 (heat shock protein family D (Hsp60) member 1)
- SEL1L (SEL1L adaptor subunit of SYVN1 ubiquitin ligase)
- DLGAP1 (DLG associated protein 1)
- IMMP2L (inner mitochondrial membrane peptidase subunit 2)
- HMGCS1 (3-hydroxy-3-methylglutaryl-CoA synthase 1)
- SLC35F3 (solute carrier family 35 member F3)
- F3 (coagulation factor III, tissue factor)
- RAD51B (RAD51 paralog B)
- NALF1 (NALCN channel auxiliary factor 1)
- HMGA1 (high mobility group AT-hook 1)
- P4HB (prolyl 4-hydroxylase subunit beta)
- FLNB (filamin B)
- SLC2A1 (solute carrier family 2 member 1)
- NAALADL2 (N-acetylated alpha-linked acidic dipeptidase like 2)
- EGFR (epidermal growth factor receptor)
- GBE1 (1,4-alpha-glucan branching enzyme 1)
- ONECUT3 (one cut homeobox 3)
- FERMT1 (FERM domain containing kindlin 1)
- TXNIP (thioredoxin interacting protein)
- RPL21 (ribosomal protein L21)
- ITGB1 (integrin subunit beta 1)
- MUC17 (mucin 17, cell surface associated)
- TPM1 (tropomyosin 1)
- EGR1 (early growth response 1)
- CALR (calreticulin)
- ST3GAL1 (ST3 beta-galactoside alpha-2,3-sialyltransferase 1)
- NEBL (nebulette)
- RPL37A (ribosomal protein L37a)
- SMYD3 (SET and MYND domain containing 3)
- MUC5B (mucin 5B, oligomeric mucus/gel-forming)
- ANTXR2 (ANTXR cell adhesion molecule 2)
- CALM1 (calmodulin 1)
- ABR (ABR activator of RhoGEF and GTPase)
- ATP2A2 (ATPase sarcoplasmic/endoplasmic reticulum Ca2+ transporting 2)
- CCND1 (cyclin D1)
- ALCAM (activated leukocyte cell adhesion molecule)
- PABPC1 (poly(A) binding protein cytoplasmic 1)
- ITGB4 (integrin subunit beta 4)
- PARD3B (par-3 family cell polarity regulator beta)
- GRB10 (growth factor receptor bound protein 10)
- SERPINE2 (serpin family E member 2)
- BCAT1 (branched chain amino acid transaminase 1)
- PCDH9 (protocadherin 9)
- PDIA6 (protein disulfide isomerase family A member 6)
- DNAJC3 (DnaJ heat shock protein family (Hsp40) member C3)
- TEAD1 (TEA domain transcription factor 1)
- EXT1 (exostosin glycosyltransferase 1)
- ARHGAP26 (Rho GTPase activating protein 26)
- LSAMP (limbic system associated membrane protein)
- PPDPF (pancreatic progenitor cell differentiation and proliferation factor)
- PBRM1 (polybromo 1)
- WWOX (WW domain containing oxidoreductase)
- CADPS (calcium dependent secretion activator)
- MLEC (malectin)
- RPL23 (ribosomal protein L23)
- HLCS (holocarboxylase synthetase)
- GREB1L (GREB1 like retinoic acid receptor coactivator)
- LDHA (lactate dehydrogenase A)
- KRT19 (keratin 19)
- PCCA (propionyl-CoA carboxylase subunit alpha)
- NPAS2 (neuronal PAS domain protein 2)
- MYO1D (myosin ID)
- HSP90AB1 (heat shock protein 90 alpha family class B member 1)
- HM13 (histocompatibility minor 13)
- ARHGAP6 (Rho GTPase activating protein 6)
- HNRNPA2B1 (heterogeneous nuclear ribonucleoprotein A2/B1)
- ANXA2 (annexin A2)
- CALB1 (calbindin 1)
- MECOM (MDS1 and EVI1 complex locus)
- PLIN2 (perilipin 2)
- FAM120A (family with sequence similarity 120 member A)

Gene set: Bexarotene_LS 180
Bexarotene perturbation in LS 180 cell line (Tahoe Therapeutics)
